AE-18-RD27_0.1uM
Homo sapiens, Harmonizome dataset NIBR DRUG-seq U2OS MoA Box Gene Expression Profiles

Dose=0.1uM, 2-Methoxy-4-amino-5-chlorobenzoic acid 2-(diethylamino)ethyl ester, 5-HT4 and 5-HT3 antagonist targeting HTR4, HTR3B, HTR3C, HTR3D, HTR3E (Novartis, 5191)

Link: https://pubchem.ncbi.nlm.nih.gov/compound/5191
Set type: drug perturbation
Association: gene-drug perturbation associations by differential expression of gene following drug perturbation
Measurement: gene expression by RNA-seq

Increased expression (36):
RPS27, RPLP1, RPS29, S100A2, FAU, RPL18, RPLP2, C19orf33, MT1E, RPS21, NDUFA11, UQCR11, RPS10, RPL38, RPL18A, S100A6, RYR2, MLF2, RPL37, RPS3, ROMO1, NDUFA9, RPL13A, ATP5F1E, ATOX1,
ATP5MF, MYL12B, MTFP1, RPL35A, RPL37A, RPL27, SNRPD2, RPL31, RPS19, C5orf46, COMMD4

Decreased expression (29):
- RPL11 (ribosomal protein L11)
- MYL6 (myosin light chain 6)
- ZNF740 (zinc finger protein 740)
- NFKBIA (NFKB inhibitor alpha)
- RXYLT1 (ribitol xylosyltransferase 1)
- MAGED1 (MAGE family member D1)
- SENP1 (SUMO specific peptidase 1)
- LRRC37B (leucine rich repeat containing 37B)
- DHRS2 (dehydrogenase/reductase 2)
- MEPCE (methylphosphate capping enzyme)
- GDI1 (GDP dissociation inhibitor 1)
- DDB2 (damage specific DNA binding protein 2)
- TCF15 (transcription factor 15)
- SHKBP1 (SH3KBP1 binding protein 1)
- HRNR (hornerin)
- RTL8A (retrotransposon Gag like 8A)
- PRRC2B (proline rich coiled-coil 2B)
- GPAT4 (glycerol-3-phosphate acyltransferase 4)
- TARDBP (TAR DNA binding protein)
- MAF1 (MAF1 negative regulator of RNA polymerase III)
- PDLIM7 (PDZ and LIM domain 7)
- RBFOX2 (RNA binding fox-1 homolog 2)
- PKM (pyruvate kinase M1/2)
- BCAP31 (B cell receptor associated protein 31)
- ALKBH5 (alkB homolog 5, RNA demethylase)
- TMEM177 (transmembrane protein 177)
- MYL6B (myosin light chain 6B)
- YBX1 (Y-box binding protein 1)
- PPM1G (protein phosphatase, Mg2+/Mn2+ dependent 1G)
